Gene set: doxazosin-6642
Species: Homo sapiens
Database: Harmonizome dataset CMAP Signatures of Differentially Expressed Genes for Small Molecules
Set type: small molecule perturbation
Association: gene-small molecule associations by differential expression of gene following small molecule perturbation
Measurement: gene expression by microarray

Increased expression (97):
- ADORA3 (adenosine A3 receptor)
- AFDN (afadin, adherens junction formation factor)
- AFF2 (ALF transcription elongation factor 2)
- AGTR1 (angiotensin II receptor type 1)
- AIF1 (allograft inflammatory factor 1)
- APBB2 (amyloid beta precursor protein binding family B member 2)
- APOA1 (apolipoprotein A1)
- ARID5A (AT-rich interaction domain 5A)
- ATP6V1G2 (ATPase H+ transporting V1 subunit G2)
- AVPR1A (arginine vasopressin receptor 1A)
- BMP7 (bone morphogenetic protein 7)
- BTG2 (BTG anti-proliferation factor 2)
- C1QB (complement C1q B chain)
- CABP2 (calcium binding protein 2)
- CARD10 (caspase recruitment domain family member 10)
- CASP1 (caspase 1)
- CASP10 (caspase 10)
- CD160 (CD160 molecule)
- CD6 (CD6 molecule)
- CD68 (CD68 molecule)
- CEBPE (CCAAT enhancer binding protein epsilon)
- CLCA2 (chloride channel accessory 2)
- CLIC2 (CLIC family member 2)
- CLTA (clathrin light chain A)
- CYP4F11 (cytochrome P450 family 4 subfamily F member 11)
- DKKL1 (dickkopf like acrosomal protein 1)
- DNAAF1 (dynein axonemal assembly factor 1)
- DNAJB12 (DnaJ heat shock protein family (Hsp40) member B12)
- E2F2 (E2F transcription factor 2)
- EFNB3 (ephrin B3)
- EFS (embryonal Fyn-associated substrate)
- ENPP2 (ectonucleotide pyrophosphatase/phosphodiesterase 2)
- ERGIC3 (ERGIC and golgi 3)
- FBXW10B (F-box and WD repeat domain containing 10B)
- FETUB (fetuin B)
- FFAR2 (free fatty acid receptor 2)
- GALNT3 (polypeptide N-acetylgalactosaminyltransferase 3)
- GNAS (GNAS complex locus)
- H2AC4 (H2A clustered histone 4)
- HBZ (hemoglobin subunit zeta)
- HDAC6 (histone deacetylase 6)
- HGD (homogentisate 1,2-dioxygenase)
- IFFO1 (intermediate filament family orphan 1)
- ITGB3 (integrin subunit beta 3)
- JAK3 (Janus kinase 3)
- KCND3 (potassium voltage-gated channel subfamily D member 3)
- KCNE2 (potassium voltage-gated channel subfamily E regulatory subunit 2)
- KCNJ5 (potassium inwardly rectifying channel subfamily J member 5)
- KIF1C (kinesin family member 1C)
- KLK10 (kallikrein related peptidase 10)
- LAIR1 (leukocyte associated immunoglobulin like receptor 1)
- LGALS9 (galectin 9)
- LLGL1 (LLGL scribble cell polarity complex component 1)
- MAPK8 (mitogen-activated protein kinase 8)
- MTCP1 (mature T cell proliferation 1)
- N4BP2L2 (NEDD4 binding protein 2 like 2)
- NEIL1 (nei like DNA glycosylase 1)
- NEK9 (NIMA related kinase 9)
- NT5M (5',3'-nucleotidase, mitochondrial)
- OR2H2 (olfactory receptor family 2 subfamily H member 2)
- PAOX (polyamine oxidase)
- PBOV1 (prostate and breast cancer overexpressed 1)
- PIGQ (phosphatidylinositol glycan anchor biosynthesis class Q)
- PKD2L2 (polycystin 2 like 2, transient receptor potential cation channel)
- PKN2 (protein kinase N2)
- PLA2G10 (phospholipase A2 group X)
- PLCE1 (phospholipase C epsilon 1)
- POLL (DNA polymerase lambda)
- PPP1R1A (protein phosphatase 1 regulatory inhibitor subunit 1A)
- PPP2CB (protein phosphatase 2 catalytic subunit beta)
- PRAMEF10 (PRAME family member 10)
- PTGDR (prostaglandin D2 receptor)
- PTPN21 (protein tyrosine phosphatase non-receptor type 21)
- RASAL2 (RAS protein activator like 2)
- RGS6 (regulator of G protein signaling 6)
- RNASE2 (ribonuclease A family member 2)
- RUNDC3A (RUN domain containing 3A)
- SEMA3G (semaphorin 3G)
- SFI1 (SFI1 centrin binding protein)
- SLIT1 (slit guidance ligand 1)
- SNCA (synuclein alpha)
- SPINK1 (serine peptidase inhibitor Kazal type 1)
- SRP72 (signal recognition particle 72)
- SSX3 (SSX family member 3)
- TAPT1 (transmembrane anterior posterior transformation 1)
- THOC5 (THO complex subunit 5)
- TLX3 (T cell leukemia homeobox 3)
- TMPRSS5 (transmembrane serine protease 5)
- TNFAIP3 (TNF alpha induced protein 3)
- TRIM46 (tripartite motif containing 46)
- TRMT44 (tRNA methyltransferase 44 homolog)
- TRPC1 (transient receptor potential cation channel subfamily C member 1)
- WIZ (WIZ zinc finger)
- ZC3H7B (zinc finger CCCH-type containing 7B)
- ZFP36L1 (ZFP36 like 1 zinc finger CCCH-type)
- ZMIZ2 (zinc finger MIZ-type containing 2)
- ZNF639 (zinc finger protein 639)

Decreased expression (97):
ADAM15, ALPK1, ANXA2P3, ARHGEF26, ASPSCR1, ATPAF2, BCL2L2, BRIP1, CA5BP1, CDT1, CLCN5, CPA4, DCAF13, DCLRE1A, DNAL4, DNMBP, DTX2, EMSY, ENTPD5, ERCC2, ETV4, FBXL7, FKBP10, FKBP5, FSTL3,
GEMIN8, GLS2, GNA13, GPC3, GSTCD, HAUS6, HOMER2, HOXA4, HSD17B8, HYMAI, ID1, IKZF5, INPP5A, IPO8, JHY, LRIG2, MAP3K2, MED31, MFGE8, MITF, MTA2, MTMR11, MYL9, NAB2, NKX3-2,
NME5, NSMF, PAIP2B, PARP3, PLEKHB1, PLEKHO1, POLM, POLR1F, POLR2F, POLR3D, POMT2, PRKX, PTPRE, PTPRH, RAB5B, RASA2, REV3L, ROM1, RPP25, SCD5, SCIN, SEC14L2, SENP7, SIK1, SLC16A10,
SLC20A2, SLC35H1, SNAPC2, SND1-IT1, STAC, SYNPO, TARS2, TDRD7, TENM1, TMEM121, TNFSF9, WDR18, YOD1, ZNF141, ZNF214, ZNF253, ZNF276, ZNF574, ZNF671, ZNF747, ZNF768, ZW10
